Organism: Homo sapiens
Source: Enrichr library LINCS L1000 Chem Pert Consensus Sigs
Set type: genes differentially expressed after treatment with a drug or compound
Resource: https://maayanlab.cloud/sigcom-lincs/#/Download

Up-regulated or higher (247):
NCOA2, ANKRD27, ITGA8, KLF4, ZBTB18, PRR5L, BIN2, CLDN3, ADAMTS5, NXN, VCAM1, RPIA, TJP2, LEFTY1, GAS1, AMOTL2, AGTR1, LMOD1, MICAL2, HEPH, SMAD1, TSPAN12, CDKN1B, TFPI2, CEACAM7,
MDK, SATB2, TUBB6, DNMT3B, ARHGAP15, KCNJ8, CD8A, PGF, NGDN, NRN1, BANK1, GLO1, NDRG2, LGALS1, GNG12, RNPS1, RPS6KA5, DCLK1, RXRA, CD48, GNG11, KLRB1, RNF125, IFI6, CTNND1,
ZFP36L1, ERAP2, SMTN, GSTA4, PAK1, MCOLN1, DMD, ARHGAP29, ITGAL, CDK8, MCAM, FEZ1, ITK, CDC42EP3, PPP3CA, CDC45, TRIM13, IVNS1ABP, USP18, SERPINE2, HMGXB4, NUDCD3, ADO, NDUFA10, MTPAP,
HIRA, ADH1B, SCUBE2, DOCK10, NUDT11, STAP1, VPS26A, NUP85, CHST2, GPATCH8, ARHGEF40, COL14A1, CX3CR1, VTCN1, PROM1, IKZF1, JARID2, IER3, GATA6, POLG2, TPSAB1, SORBS2, WT1, RCHY1, YES1,
NOC3L, RANBP1, ANKRD46, FRZB, CD200, CLCA1, GPM6B, GTPBP8, ENPEP, GZMH, CELF2, GATA3, STUB1, TGFBR2, ANK2, IER5, NFATC3, PSIP1, SERPINI1, PID1, JCHAIN, GIMAP6, UVRAG, POLR2I, MELK,
OSR2, PLPP3, TXNIP, GLIPR1, LAPTM4B, CCNB1IP1, MRPS2, ID4, NKG7, SCGB1D2, SPON1, GPA33, LPAR6, PIK3CA, DLD, SLC3A1, DNAJA3, TPK1, LRRN3, TUBB2A, PARP2, SLC26A2, CXCL12, HLF, GALC,
PTGER4, CNN3, GEM, ITM2A, DNASE1L3, ZBTB20, MYBL1, PHF20, PNMA1, GBP1, ASS1, RRAS2, ZG16, CCN1, PNMA8A, MYLIP, NVL, RNF144A, IFIT1, TMC5, CCNG2, CAV1, NID2, TPSB2, ABL1,
POSTN, KIF20A, TERF1, ZFPM2, LGR5, FNBP1, OGN, IFI44L, CCNE1, IFITM1, IMPA1, TMEM158, WNT5B, CD69, CRISP3, FXYD1, MYB, PHLDA1, OLFM4, SCGB2A1, MUC4, SELENBP1, PDP1, MXI1, TGS1,
PLEKHO1, ABCA8, SCGB2A2, IL2RB, CNN1, CD1D, RSAD2, GNAS, RNF38, ALDH6A1, GABRP, PLIN2, MPHOSPH8, XYLT1, SNAI2, TFAM, CHRDL1, PCDH9, CDH17, DSP, ITGB7, NPIPB3, CCN3, EXT1, ZBTB5,
CKB, MXRA7, MID1, DDX60, PLN, LCP2, PRUNE2, NETO2, L1TD1, JAM3, DNAJB1, PLAGL1, ENTPD1, DEGS1, NPY1R, PIGR, CDC20, SRPX, RUNX3, RNF138, PGAM1, IGFBP4

Down-regulated or lower (247):
ABHD2 ABLIM1 ACAA1 ACACA ACAT2 ACSL1 ADAM9 ADRB2 AK4 AKR1B10 AKR1C1 AKR1C2 ALDH4A1 ALOX15B ANXA10 APOC1 ARHGAP32 ARHGEF4 ARPC3 ARPP19 ASAP2 ASNS ATP2B1 ATP5F1E ATP6AP1
ATP9A BCAP31 BCL2A1 BMP7 C1QB C1S CADM1 CCDC86 CD163 CD164 CD40 CD9 CDH2 CEMIP CHI3L1 CLEC11A CLGN CLTB COL4A5 COPG1 COPS7A COX7B COXFA4L2 CPD CPE
CREG1 CRIP1 CSGALNACT1 CST3 CSTA CSTB CTPS2 CTSB CTSE CTSH CTTN CYB5A CYB5R2 CYP51A1 DBI DDIT4 DEFB1 DEPP1 DHCR7 DHRS3 DIO2 DNAJB9 DRAM1 DST EAF2
EDN3 EEF1A2 EEIG1 EFNB3 ERP29 F13A1 F5 FADS1 FASN FBN2 FBP1 FBXO11 FDX1 FKBP5 FNDC3B FOXF2 FSD1 FZD10 G6PD GLUL GNG10 GPRC5A GREB1 GSTM3 HACD2
HERPUD1 HLA-B HLA-C HOOK2 HP HSD11B1 HSPA8 IFRD2 IL18 IL1R1 IL1R2 IL6ST IPO13 IRAK1 ISG20 ITGB4 KCNJ15 KDELR3 KIF1A KLK12 KRT13 KRT7 L1CAM LAMP5 LHFPL2
LIMCH1 LMO2 LSM5 LY96 LYPD3 LYZ MBNL2 MBOAT7 MFSD1 MINK1 MME MMP11 MREG MS4A3 MSMO1 MT1M MTUS1 MUC5B NBL1 NDRG1 NHERF1 NNMT NPAS2 NPDC1 NSDHL
NSG1 OLR1 ORMDL2 OSBPL3 OXTR PCNA PCSK1N PDE10A PDK3 PDZD2 PDZK1 PERP PFDN4 PFKFB3 PGC PGK1 PHKA1 PIEZO2 PIPOX PIR PITX1 PKM PLLP PLXNA3 PMEPA1
PPP2R2B PRG2 PSAP PSCA PSPH PTPRE PTX3 RAB4A RASSF2 RBP4 RETSAT RHCG RPS25 RUNX1 S100A11 S100A2 SCD SDC2 SEL1L3 SELENOP SERPINA1 SIK1 SKAP2 SLC1A4 SLC2A5
SLC31A2 SLC7A11 SLC9D1 SLCO3A1 SLCO4A1 SPINK1 SPON2 SPRR3 ST14 STC1 STEAP3 STXBP2 SULT1C2 SYNGR2 TACC1 TFAP2C TFF2 TGFA TIMM17B TIMM8B TMBIM1 TMEM100 TMEM14A TMEM243 TMEM45A
TMEM59 TNFAIP8 TNFRSF11B TNNC1 TNS3 TPBG TPM4 TRIM29 TSC22D3 TXN TXNDC9 UBA1 UCP2 ULK1 UQCRH VAMP8 VBP1 VNN1 VSIG4 WIF1 ZNF586 ZW10

Gene set: Byssochlamic-Acid
